# QL-XII-47

Organism: Homo sapiens
Source: Enrichr library LINCS L1000 Chem Pert Consensus Sigs
Set type: genes differentially expressed after treatment with a drug or compound
Resource: https://maayanlab.cloud/sigcom-lincs/#/Download

Up-regulated or higher (241):
ABCA1, ADM, AFG2B, AMOTL2, ANGPTL4, ANXA1, AREG, ARID4B, ATAD2B, ATF1, ATF3, ATF7IP, ATG101, ATP6V1D, BACH1, BAZ1A, BCL3, BRD2, BTG1, BTG2, CASC3, CCL2, CCL20, CCN1, CCNL1,
CD55, CDKN1A, CDKN2AIP, CEBPD, CEBPZ, CEP170, CHD1, CHIC2, CHMP4A, CLCF1, CLEC2B, CLK4, COL14A1, COPS3, CREB1, CREB5, CXCL8, CYP1A1, CYP1B1, DDIT3, DDX47, DLC1, DLX2, DNAJC2, DNMBP,
DUSP1, DUSP14, DUSP5, DUSP6, EFNA1, EGR1, EGR2, EGR3, EMP1, EPHA2, ETS1, F2RL1, F3, FAM216A, FGF13, FNDC3B, FNTA, FOS, FOSB, FOSL1, FOSL2, FOXO3, G0S2, GADD45A, GADD45B,
GALE, GBP1, GEM, GFPT2, GTPBP4, GTPBP8, HBEGF, HDAC9, HES1, HLA-DQA1, HMOX1, HSPBAP1, IER2, IER3, IFRD1, IL11, IL24, IL6, IL7R, ING3, INTS6, IRS1, ISG20, JUN, JUNB,
KCTD5, KDM3A, KDM5A, KDM5B, KLF10, KLF6, KLF7, KMO, KRAS, KRCC1, KYNU, LIF, LPXN, LRRC17, MAFF, MED13, MMP3, MYC, NFAT5, NFIL3, NFKBIA, NFKBIE, NOP16, NR3C1, NR4A1,
NR4A2, NUP58, NUP88, ODC1, ODR4, P3H2, PAN2, PCGF1, PER2, PFDN2, PFKFB3, PHLDA1, PHLDA2, PLAU, PLAUR, PLXDC1, PMAIP1, POLI, POLR3C, PPCDC, PPP1R15A, PRPF3, PRPF40A, PSPC1, PTBP2,
PUM3, RBM7, RBX1, REG1A, RELB, RFTN1, RGCC, RIT1, RLF, RND3, RNF115, RPS17, RRAGD, RRAS2, RRP12, RRP15, RRS1, RSRC2, RYBP, S100A8, SCG5, SCYL3, SEC61G, SERPINB2, SERTAD2,
SERTAD3, SINHCAF, SIRT1, SLC31A2, SNAI2, SNAPC1, SOCS2, SOCS3, SOX11, SOX9, SPAG9, SPART, SPDL1, SRCAP, STK38L, TAF9, TASOR2, TBL2, TCF12, TERF2IP, TEX10, TEX30, TFPI2, TGFA, TGFBI,
TGIF1, THUMPD2, TIMM8B, TIMM9, TIPARP, TMEM158, TMEM176B, TNC, TNFAIP3, TNFAIP6, TNFRSF12A, TOP1, TPSAB1, TPSB2, TRMT13, TSC22D2, TTC17, TUBB2A, TUFT1, TUT7, TXNL4B, UBAP1, UBR4, UIMC1, UPF2,
UPP1, USP15, VCPKMT, VEGFA, WDR43, WEE1, YRDC, YTHDC1, ZCCHC8, ZEB1, ZFP36, ZNF140, ZNF274, ZNF410, ZNF451, ZNF593

Down-regulated or lower (248):
ABAT, ABCG2, ACOT7, ACSF2, ACTA2, ADCY9, ADD3, ADIRF, AGR2, AKR1A1, ALDH5A1, ALDOA, ALDOC, ARL6IP1, ARL6IP5, ASS1, ATP1B3, ATP2A3, ATP6AP1, ATP6V0E2, B4GAT1, BCHE, BDH1, BST2, CALD1,
CALU, CAMK2N1, CANT1, CBR3, CCNG1, CDH1, CEACAM1, CELSR2, CFH, CHPT1, CHST15, CLCA4, CLIC5, COL4A5, COL6A1, COL8A1, CTSB, CTSD, CYP3A5, DAB2, DAG1, DDHD2, DDIT4, DEFB1, DGAT1,
DHCR24, DHCR7, DHRS11, DHRS2, DLG5, DPYSL2, DTX4, EBP, EFCAB14, EFHD1, EHMT2, EIF2S3, EIF4EBP1, EMP2, EPB41L1, ERMP1, ETNPPL, EVL, EYA2, F2R, FABP1, FABP5, FASN, FBXO11, FDPS,
FGFR3, FTO, GALNT12, GAS1, GAS6, GASK1B, GDE1, GJA1, GLUD2, GM2A, GMDS, GNPTAB, GPD1L, GPI, GPM6B, GREB1, GRN, GSTK1, HEPH, HERPUD1, HPGD, HSP90AA1, HSPA8, IARS2, ICMT,
IDH1, IFITM2, IKZF1, ISYNA1, KAZN, KCNN2, KCTD12, KDELR1, KPNA2, KRT19, LAMB1, LAMP1, LASP1, LGALS3BP, LGR4, LIG1, LIPA, LPCAT4, LTBP2, MAGED1, MAGED2, MAP2K6, MBOAT7, MCAM, METTL9,
MGAT4A, MGST3, MLPH, MLXIP, MSMO1, MTMR4, MYCBP, MYH10, MYO1D, NADSYN1, NAGPA, NAT1, NHERF1, NME4, NPDC1, NPIPA1, NR2F6, OAT, PARP1, PCK1, PCYOX1, PDIA3, PDIA6, PEBP1, PHGDH,
PIK3C2B, PIR, PLP1, PLSCR4, PLXNB1, PNMA8A, PON2, PPM1H, PPP3CA, PRKAR2B, PRMT2, PRPSAP1, PSAP, PSAT1, PSCA, PSD3, PTGIS, PTPRN2, PYCARD, QPRT, RAB11A, RAB11FIP1, RAB40B, RAB4A, RABEP2,
RALGDS, RARRES1, RASA4, RBBP4, RBBP7, RCN2, RGS4, RNASET2, RPN2, SARAF, SCD, SCNN1A, SCPEP1, SDC2, SEL1L3, SELENOP, SEMA3F, SERPINA5, SERPINB3, SERPINB4, SESN1, SI, SIGIRR, SKAP2, SKP2,
SLC17A5, SLC1A1, SLC25A5, SLC26A3, SLC2A10, SLC39A4, SLC39A6, SLC46A3, SORD, SPP1, SRSF5, STARD7, SULT1A1, SULT1A2, TACC1, TBC1D16, TCAF1, TECR, TFDP1, TFRC, TGFBR2, THBS2, TMBIM6, TMEM14A, TMEM164,
TMEM50B, TMT1A, TNFSF10, TNNT1, TPD52, TPP1, TSPAN13, TSPAN3, TST, TTC3, TUBB, TYRP1, UGT2B17, UNG, UQCRC2, USP46, VDAC1, WFDC1, WFS1, WIPI1, ZKSCAN1, ZMYND8, ZNF652
